# CPC019 PC3 6H-BRD-K78930611-10.0

Organism: Homo sapiens
Source: Enrichr library LINCS L1000 Chem Pert
Set type: genes differentially expressed after treatment with a drug or compound
Resource: https://clue.io/

Up-regulated or higher (37):
ACOX3, ATXN10, BABAM2, BAHCC1, CDC45, CLCNKB, DICER1, DYNC1LI2, ERG28, GABRA3, GFAP, GINS3, GNL3L, HOMER2, IL22RA1, ITGB3, ITIH3, LCN2, NPEPL1, NR4A2, NUP153, PIGF, PKLR, PPFIBP2, PROM1,
PTMA, REEP4, RPA1, RREB1, SOX11, TAF4, TAOK1, TAPT1, WNT7A, WSB2, ZNF10, ZNF862

Down-regulated or lower (26):
DLGAP1, ACSBG1, ADAM28, HMBS, ACTN4, CENPS, DHRS2, CENPN, SLC25A16, AKAP13, ASAP2, API5, DR1, CDK10, ASAP3, AMMECR1, CPNE6, NOS3, APMAP, NRAS, AMDHD2, CPSF7, ECEL1, IPO13, AKT3,
CAPN10
